Organism: Homo sapiens
Source: Enrichr library Gene Perturbations from GEO
Set type: genes differentially expressed after knockdown, knockout, mutation or overexpression of the named gene
Resource: http://www.ncbi.nlm.nih.gov/geo/

Up-regulated or higher (315):
SNORD116-14 NT5E FABP4 LOX VLDLR MYC PIK3IP1 ASAP2 PDK1 TMEM45A ASMTL CPS1 HACD3 MARVELD1 ITPRIPL2 ADSS1 SLC16A3 MMP14 NEK2 SNORD116-21 PBK NXN SNORD116-4 MME SCARB1
THOP1 TRPV4 AP1S3 DHRS3 DOCK5 IL1A LTBR TRPC1 CCND1 PRR11 LGALS1 BNIP3 ZNF594 CCDC80 SLC9A7 TNNI2 LMNB1 DUSP4 H3C1 BDKRB1 SNORA50A FAT1 FANCI POU5F1P3 PLK1
H2BC4 PLOD1 FCRLA PLOD2 OLFM4 SPRED1 SNORD116-1 H1-5 SLITRK6 MELK GABRP ERBB2 RPL39 SNORD116-19 CDCA7L JAG2 XDH IL1B NCAPD2 PPP1R3C MAP3K13 PLAU SERPINA3 FSCN1 FOXM1
BUB1 UBE2C ANLN ID3 MAD2L1 GCSAM DAPK2 MMP28 KIF4A FAT2 JAG1 FAM111B LOXL2 BTBD2 KRT13 ZNF229 HPS3 PYGL PCDHB5 MIR21 FCAR ARHGAP11A FER1L4 ANXA1 NDRG1
GRN TFRC VAV2 SMAD3 SEMA6A TFDP2 SCD5 CIT SYT8 ITGA5 PFKP PFKFB3 RUMY1 RHOBTB2 DLGAP5 ACSF2 SNORD116-24 PADI2 RBPMS CDK1 KRT15 ID2 KCTD11 CDC6 CA9
PCDHB12 H2AC4 ITGA3 TOP2A PRC1 KIFC1 RPS10 NUSAP1 MPZL2 TICRR SNORD3D VGLL1 FNDC3B STS TMEM132A MYBL2 MYEOV ERMP1 ABAT SLC16A1 RARRES1 LOC100130876 KRT7 HAUS6 GRAMD2A
IVD CDH3 CKS2 SCNN1A C3 ATP2C2 GPR15LG CLMP KIF23 CD24 LRP1 CYTOR CIP2A TCF19 TREM1 SRPX2 CYB561A3 FLOT2 IGFBP3 TKFC RPS29 CCNF MCM6 MT2A CCNB1
HEXA SAT1 SERPINE1 MALL PHLDA1 SNORD64 CKAP2L SPAG5 MIR198 CRISP3 ANGPTL4 MCM5 EGR1 H3C2 H3C8 ZNF358 CYFIP2 LGALS3BP GJA1 CENPF ACAD11 CCNA2 KIF2C LAMC2 KLRC4-KLRK1
SLC39A14 ROBO2 TMC4 DUSP6 TMSB4XP6 FBLN1 ADA H4C3 MKNK2 VEGFA MLF1 PLA2G2A SNORD116-15 ITGB4 TUBA1A SACK1A TPM2 MT1X MLLT3 H2BC14 RND3 CCNB2 GYS1 EPHB2 ZNF107
PITPNC1 RNA18S5 PKP2 EGFR COTL1 SLC6A8 CLN6 ERRFI1 MCM2 CHTF8 PXDN SNORD116-9 MAN1B1 PLK2 EGLN3 MT1E CD151 TMSB4X EOGT TPX2 ITGB2 TACC3 RIPK4 ALDH1B1 SEZ6L2
MYOF GXYLT2 PGM1 S100A2 BUB1B RRM2 HLTF TGFB1 DNAH11 NIPSNAP1 CCL22 HMGB3 ENTPD6 SNORA21 DSE OSMR TYMS ANTXR1 AMIGO2 ATAD2 FJX1 EMP1 S100A3 DGLUCY OLR1
CDT1 RNF141 SNORD116-8 GBE1 CLMB TSPAN1 NTN4 MARCKS SHCBP1 YEATS2 PSD3 SLC39A11 ZNF626 TMEM47 ZMYND8 TTK TNS3 IZUMO4 IL4R RALGDS LY6D SNORD116-20 CASP14 CFB CDC23
ZNF385A DTL STC1 DPCD NCAPH PRCP ENTPD7 CSTA SNORD50A PHGDH SH3BP2 MKI67 RPS12 PTK7 AMOTL2

Down-regulated or lower (285):
SLC30A1, CARD6, TOR1AIP2, FLVCR2, KLK9, USF1, GREB1, POF1B, OLAH, MB21D2, SPRR2B, MAFB, BPIFC, GPX2, DGKD, RASGRF2, SMG7, TUFT1, SLC19A2, DKK1, RPTN, GADD45G, BLZF1, PWWP3B, GDA,
NID1, S100A12, GSR, AKR1C3, LCE3D, SOX15, SLC4A11, YOD1, TIMM17A, SLAMF7, CLU, PDLIM4, NUCB2, EFL1P1, LYPD5, MARCHF3, TMEM171, SPRR1A, SPRR2A, GBA1LP, MYL9, STXBP1, EDEM3, PFKFB2, LPIN1,
RBBP5, FABP3, DPYD, SPINK7, DLEU2, AOPEP, PYHIN1, KRT14, POLR3C, BNIPL, EEIG1, KCTD14, FAM89A, CNFN, CLK4, STRIP2, QPCT, C1orf21, OCLN, ALDH1A1, RNF115, CD55, LCP1, MAGI3, BAMBI,
KRT80, ABCC2, FBXO28, ZNF672, CRYAB, CRCT1, KLHL20, LORICRIN, HAL, RAB11FIP2, KPRP, SULT2B1, AOC1, STK39, NMRAL2P, PSMB9, GOT1, TXNRD1, IFI30, EPGN, ANTXR2, ASNS, SELENOP, TSPAN5, SLC25A33,
TSPAN12, ATP1B1, PLEKHA6, PLA2G4F, MMP7, LCE3E, CYB5R1, KIFAP3, TNNT2, CEP350, EPCAM, ZC3H11A, ACP7, CHI3L2, HSPB8, HSD11B2, PDK4, BIRC3, SERPINE2, TNFSF10, CA8, H4C8, TMCO1, DLX3, NSL1,
CYB5R2, SPRR2F, CHML, GSTM4, KRT78, SERPINB4, LMTK2, CLIC2, GBA1, OTUD7B, SEC11C, RNF217, LACC1, VAMP4, DDIT3, RGL1, ELOVL4, HCP5, KLHL38, EPHX1, PRPF3, SMPD3, TAGLN, SPRR2E, ALOX12B,
KLK6, IL31RA, CTSS, FLG, GBP2, SDR9C7, TSPAN7, ATG16L1, STRBP, FBXW10B, KCNK1, COA6, MIR23B, ATP12A, FLG2, CES1, RIPOR2, SECTM1, ABHD3, CALML5, CES1P1, GLRX, DCN, RNASE1, GSTA4,
AKR1B10, SDR16C5, S100A7A, DSEL, RMC1, THEM5, DESI2, PRSS3, OR7C1, TCHHL1, SUGT1, DAPL1, CYP2C18, MLLT11, KRT1, KRTAP9-1, LY6G6C, IFRD1, TNIK, SMOX, SERPINB3, IDH3A, MUCL1, NEK7, SPRR2D,
ETNK2, EFNB2, CSF1R, MPP1, STEAP4, BROX, CDSN, GSDMA, ETV3, LIPK, RO60, ATP2B4, MXD1, BEST2, FLVCR1, DENND1B, TMPRSS11E, SIPA1L2, PRKAB2, EXOC8, RRAD, NAA16, ODR4, SLC25A44, CYP3A5,
SCYL3, PNPLA3, ASH1L, ACADSB, MPC1, DHX29, SLC2A5, PLA2G2F, TLR5, DSG1, CDC42BPA, RCOR3, CPEB4, KLK7, ARV1, PDZD2, GDPD3, SEMA5A, HSPH1, MBOAT1, TRMT1L, NPL, ANKRD22, ALPP, CYP1A1,
RHCG, AQP9, PRSS3P2, RGS2, SAMSN1, TAF1A, PADI4, AQP3, IL1R1, ALCAM, GABPB2, LMO7, KLK8, PRUNE1, XG, PLA2G4D, FAM25C, MSX2, SOAT1, ARHGAP26, ARHGEF3, NR1I3, HSPB3, SLC26A2, VSIG10L,
ZNF750, IFI16, UGT1A10, PPP2R5A, FH, CEMIP2, DNAJC3, RALGPS2, KLK5, RNASEL

Gene set: ERBB2 OE human GSE18938 sample 1232
Study: GSE18938
